# GSE202434,GSE202438 15 V 5 TALAZOPARIB HUMAN

Organism: Homo sapiens
Source: Enrichr library RummaGEO DrugPerturbations 2025
Set type: genes differentially expressed after treatment with a drug or compound
Resource: https://rummageo.com/

Up-regulated or higher (1608):
RBMXL1, SCARF2, FUBP3, GCNT1, WIZ, PRRC2B, WDR43, ZCCHC14, PRNP, MAP2K5, GPSM1, BAZ1A, MEF2D, LOX, YLPM1, AGO1, TKT, LIAS, SNRK, SLC23A1, GLB1L2, SERPINA3, CLCN4, MAML1, SLC25A32,
BCL9, UPF1, SLC7A2, TBL1X, MCM6, ZNF469, TTC8, MOK, CFI, EVC, NTS, PBX1, RAVER2, CPOX, LAMA4, CRISP2, ANKRD11, ENG, PRPF38B, PAEP, SLC39A14, MSL3, BDH1, MED14, FKBP4,
GNL3L, FARSA, KLF9, CYP1A1, ZNF197, KIF7, ATP2B4, GLS2, PRDX5, PROSER1, PWP2, TRIM14, BHLHE40, FANCD2, CHN1, BATF, MED25, SLC6A4, ADAP1, RWDD2B, MTDH, LOC102724428, IL7R, TGM2, NECTIN1,
COBLL1, PRKD3, CNOT1, RAP1GAP2, LGALS12, CACUL1, ECPAS, NCOA6, GPD1L, CD74, ADD3, ZNF283, WASF3, LRRC3, TTI1, RPS6KB1, SPRED1, PCED1B, IARS2, DCLRE1B, HOMER2, AEBP2, FTO, TMEM131L, TNFSF4,
PLEKHA2, FYCO1, TCF7L2, HSPA5, MAP4, CIPC, FAM161A, NFIA, CCDC68, L3MBTL3, SHQ1, TOP1MT, MXI1, RDH13, CARMIL1, DDX24, CEP170B, MRPL4, AP5M1, XYLB, FBXO25, ZCCHC24, FBXL20, SLC38A5, DDHD2,
TSC22D1, USP7, DTD2, ZEB2, C4A, MIMS2, ERI1, NCS1, MSX1, INTS9, OSBPL6, SNCG, CIC, HERPUD1, SLC6A8, BACE1, FOXO6, ZNF512, BCL3, FAM171A1, LETM2, JMY, CDK14, CCDC80, NOP14,
NUDT21, EPB41L1, GTPBP3, LAS1L, PLAAT4, NOL8, SETD6, RIPOR1, KCNG1, RPRD2, PCSK9, ENTR1, ACP6, COL27A1, PHAF1, DHX57, PPM1A, PPP4R3A, SALL2, MYOM3, FMNL3, TANC1, TBC1D4, PHKA2, ZMIZ1,
SLC26A4, FUS, GPC6, MLLT1, ST6GAL1, BRIP1, ADGRA3, GID8, KDELR2, SEC24B, GPD2, MTMR4, GABRA2, INCENP, RASL10B, RGS5, PPRC1, MAP10, GFOD2, ERO1A, RAB27B, RHOBTB2, ASPNAT, ENKD1, PPP5C,
LAMB1, PRKX, TTF2, MBTPS2, TIMCC, OGFOD1, OSBPL3, USB1, LILRB1, PTPRF, EVA1C, RHAG, DNM1, THRA, LARS2, DENND1A, KIF13B, HNRNPU, NIP7, ULBP2, GUF1, IRS1, SIM2, UBAP2L, CRCP,
EHD2, DOCK6, SLC9A8, SEMA6B, WNT10B, PTPRE, INTS10, CES2, SPRY2, SPTLC2, P2RX5, LYPD6B, APOBEC3C, TAF4B, TRUB2, DSG2, PNPLA3, CSNK1E, CDON, SLC20A1, GXYLT2, MACIR, HKDC1, HOXA3, PDGFD,
ADAR, SLC31A1, BRD4, KTI12, DHX15, ATRN, KHSRP, GASK1B, MYBBP1A, PRDX4, APOC1, FAM120A, COL13A1, BLMH, ADGRB1, PRMT3, MNT, ARL10, EIF2S3, LSM11, SULF2, PALD1, EEF2K, TRIB1, NT5DC2,
SNX30, PNPLA6, GATA6, UTP4, HYAL4, SINHCAF, DHX8, SEPTIN8, ST3GAL5, TGFBR2, C1QTNF1, URI1, TBX15, GAA, TENT4B, QSER1, SYBU, RRP1B, RPS6, CHERP, MRPS2, MID1IP1, MPP3, TGFBRAP1, RCC2,
TLR6, LIMCH1, HLA-DRB5, CLDN11, WDR82, SRCAP, AHSA1, TANGO6, EEIG2, BRD3, EPS8, SHROOM3, TMT1A, ANP32B, PRPF38A, PDK4, BICD2, RAI14, TENT4A, SPATA13, NETO2, RALGPS2, MILR1, EMP2, TASP1,
BCL2L2, ATN1, PPP1R26, TLR4, COL6A3, ATXN2L, NSD3, ZNF142, E2F4, TSPYL4, OXSM, TSPAN9, CNTNAP3, PPY, RASSF2, CRISP3, IPPK, SERPINA5, NACC1, SLC16A6, EMP1, CREG2, ZFP36L2, RND3, CERS1,
HSPD1, KCTD15, NRP2, AREG, PRMT6, ZNF777, KCNH8, DNAAF2, SYNJ2BP, RPS6KA5, PNPO, PRKCD, PUM3, PNPT1, SHISA5, PTGS2, F2R, CMIP, DISC1, PELI1, CALM1, CLEC1B, WRNIP1, HSP90AA1, LAPTM5,
EREG, SPOCK1, ATP1A3, FZD9, ALDH1B1, EEF1A2, KLHL23, ARFGEF2, FAXDC2, NAAA, SGK1, TSPAN6, KCTD12, PFAS, TIGD1, SEC31A, TSKU, SRC, BHLHA15, SERPINH1, PIK3AP1, SEMA3B, CCDC47, PRSS2, LARS1,
MIDEAS, MDFIC, HIPK1, SCAF4, CAMSAP1, ALAD, TTLL12, PTCD3, TGFB1, IRX3, ANXA10, HLA-DRB1, SFPQ, OXSR1, PDE4B, GJA1, MTA1, SERPINE2, RBPJ, CCNG1, GAPVD1, GEMIN5, UBE2L6, SAFB, RAB36,
SNX5, POLR3F, MAST3, BMP7, NR2F2, PRMT5, SLX4IP, CDK5RAP1, EFNA5, ZNF792, DPH1, RNF157, TET3, FLVCR1, ERVMER34-1, ZNF827, ZFP36L1, FOXK1, STRA6, CPE, CSNK2A2, CD55, AARS1, ARHGAP18, CDKN2B,
WNK2, SARDH, ABCB10, MACROD2, MAX, PABPC4, EIF3C, CCDC51, COQ8A, INTS1, FBXO41, SHC3, FOXF1, NUP93, MEGF8, TGFA, SYNGAP1, DBX2, ELFN2, PES1, ST3GAL1, CCNK, RBM15, GART, CC2D1A,
PAN3, SETD1B, GPT2, SP100, NAA80, GNL2, HEATR1, NUP205, TOP2B, LSM14B, AFG3L2, MOB3A, ANKZF1, ERP44, PTGES, VDR, YBX3, CCDC43, URB1, MFSD2A, CCNB1IP1, DNAJC7, TENM2, ZNF23, KAZN,
DDX10, RPL5, RAVER1, MED26, MAML3, NOTCH3, GOLGA2, MIURF, TINAGL1, FGD1, SOX12, FARSB, SEL1L3, DIO2, DYRK2, DDX5, LRTM2, ANKRD1, NSMAF, PDCD1LG2, EIF2AK4, ADGRE2, SLC39A8, RBM12, SLC49A4,
VKORC1L1, TSNARE1, ARHGEF26, CABIN1, SERBP1, TENT5A, ACVR2B, POLR1G, INAFM2, TMEM200A, POGLUT2, DIRAS3, CARD11, KIF9, NDRG2, IL15RA, GAP43, ZNF559, ASIC1, PLOD3, CCDC97, SYT12, B4GALT3, SPRY1, TAC4,
EIF2D, SLC25A6, ARHGEF7, PSMA3, HS6ST1, TUB, ITGA2, RAPH1, ZNF714, IL17D, MAP4K4, TNFRSF10D, NCAM1, KIF5C, B4GALT5, GPRIN3, CSRNP1, HEATR3, USP25, ZNF697, RNASE7, TCAF2, WASHC5, ADCY7, CLCN2,
OXCT1, HLA-DRA, HNMT, DHODH, FASTKD2, TFB2M, LOC102724560, TTC7B, SLC12A8, ICOSLG, DUSP7, S1PR3, DENND4B, TMEM192, CALD1, ABI2, SIMC1, MORC4, SMG7, PTPN22, CELSR2, CHD4, LETM1, ZFPM1, SCN5A,
TMEM33, SF3A1, DDX19B, KAT6A, NDST3, FBXO32, CDC14A, PIGW, SORCS2, IMPDH1, CNOT10, DNMBP, PGAP4, ABHD4, PLD6, BRD1, CARM1, CYP2U1, NSUN4, R3HCC1, AMIGO1, RHOBTB1, MOCS3, NEK4, RAPGEF4,
MISO1, QSOX2, NCOR2, SLC43A1, RAD23A, APEX1, MLLT3, ZMYND8, HIF1A, ZNF557, PVR, PTCH1, RAPGEF5, SLC38A7, AKT3, ARHGAP42, RPS6KA3, ALDH5A1, SEC23A, SMAGP, RNF168, RPTOR, ADGRL1, MMAB, TCOF1,
NAA20, TLE1, MAPKAPK3, GNG4, GRAP2, SLC16A1, FHOD1, ABCB6, FBRSL1, HCN1, ACTMAP, YY1, COCH, SH2B1, MARK3, TXNIP, CBR1, ASS1, SLC12A2, RGS2, IL1RAP, COQ4, BOD1L1, HTRA3, COL1A2,
PCK1, KDELR1, NDC1, SF3B3, FLNC, ELOVL6, ATP6V1B2, ABHD17C, PSMD7, TBKBP1, PER2, TIAM1, OGFR, SLC1A5, ANXA1, SCN10A, CDC25A, ARHGAP23, KRI1, MTBP, RAC2, C2CD2, EXD2, MEIS2, COASY,
CCDC102B, STRN4, KIAA0586, NOC4L, SYTL4, IFT46, CBX2, SOS1, NUP133, STEAP1, DHX33, GPNMB, TAMM41, POLR1A, PHKB, ELAVL1, GRSF1, CRLS1, EPCAM, ANGEL2, GATAD2A, LONP1, FOXP1, NFIX, DRC4,
CRACR2A, PMP22, MRRF, SLC43A3, LSP1, TRIM9, MLLT6, THOC3, RFC3, GTPBP1, SUPV3L1, MGAT5, MAP3K21, SHISAL1, DNAJC5, MOGAT3, POGZ, HIVEP3, ZNF711, MAPK13, CCDC6, TMEM115, NHS, PLCB4, ZMIZ2,
RNMT, MINDY4, SNRNP70, MCC, FBXL16, HNRNPM, MRPL10, SERTAD4, DDX20, TPST2, MKRN2, EEF2, USP2, KARS1, SYTL5, PIH1D1, PSD3, PNN, AMER1, MOGS, MTARC1, QDPR, MFSD6, SSBP4, GLB1,
SH3RF1, NOL4L, NOP56, ZNF516, SF1, AIF1L, MEX3A, KLHL3, LAIR2, PRR3, HR, PCDHB16, RFX8, TTYH2, AMPD2, SLC7A6OS, PGM2, HPDL, PRPF4, HOOK2, AATF, TOMM34, PDK3, CLASRP, MARK4,
HSDL2, DGLUCY, CDK12, SPARC, MYO1D, KLF5, GMEB2, TMEM231, PARP1, CSDE1, ADGRV1, EIF4B, AGAP3, UBALD1, MBLAC2, STC1, POM121, ZDHHC3, PDHA1, RTN1, IARS1, AMOTL1, SREBF2, PRPS2, TRIM25,
MTSS2, U2AF1, NEK6, MRPL45, SLAIN2, SUPT16H, PTGFRN, NDRG1, IPO5, RSAD1, NAA35, CRBN, ANKRD17, KATNB1, ALDH18A1, WDR3, ADAM11, IGFBP1, LRPPRC, CLPTM1, TELO2, DNAJC22, RNF125, CNN3, ABCA1,
TFPI, METTL17, CBFB, MAP2K7, DHRS2, SH3KBP1, HRCT1, CYGB, ANGEL1, PM20D1, ECSIT, GSR, ACP3, CHPF, POLR1B, SCAF1, MACROH2A2, PTPRA, EFNB2, GRIA1, XAB2, FZD5, MMP11, POLR2B, ATXN7,
INVS, MPV17L, MMP1, RCN3, EXOSC2, RNPS1, DMTN, RAB29, CFAP263, ZNF696, WWP2, PLAUR, GINS3, ANKRD27, TMEM170A, RERG, PDE1A, MLKL, ADGRL2, PHF2, TAF6, ARRDC4, SCLY, REXO4, XRN2,
MRPL16, PPAN-P2RY11, GRINA, NLN, HEATR6, NUP160, FRMD4A, NOLC1, TXK, PKP2, NFATC3, GOLM1, PIK3R2, SRXN1, LOC102724023, PRKCSH, FOXC1, ZP4, OSMR, DCAF1, MTIF2, SMARCA4, ACTR8, BCAT2, CNNM1,
MAP3K5, AFF1, ULBP3, SIN3B, DCAF4, PLIN2, MAPK1IP1L, TTC5, MTUS1, CACNA2D1, PRTFDC1, ARHGAP35, EXTL2, RTL9, ERLIN2, FKBP11, CCDC88C, APP, GATAD2B, ZNF496, LGI3, UBP1, OXA1L, SACK1B, PDGFRA,
PLAA, CCDC33, TRIP6, RBBP9, ZC3H18, DNAJA2, KRT7, TRIT1, SLC2A1, WDR74, CLMP, IGF2, MOAP1, MAMLD1, WSCD1, GCSH, FAM81A, PRUNE2, CNKSR3, FBXL13, SLC35E4, HNRNPA1, DCAF5, SEPTIN4, ZBTB47,
CREB3L2, TTC13, ARHGDIA, TRABD2A, LONP2, WDR35, PFKFB4, FRRS1, PET117, RBM20, ZNF395, LAPTM4B, COG8, POM121C, UNC13D, CRACD, ARHGEF4, ZFP64, SELENON, PRDX2, PAPOLA, INSR, SLC1A7, BBX, HNRNPD,
ZNRF3, GPR63, SLC1A1, SMARCD2, IGSF9, TIMP3, DIPK1A, SLPI, NADK2, RORB, NOM1, ANKH, TMED8, USP32, GNG11, BAG4, FTSJ3, KPNA6, SYMPK, RCN1, RBL2, HYAL3, DCBLD2, FGD3, NANP,
CCDC69, MRPS30, DCAF7, SLC7A6, CTPS2, FKBP7, SEH1L, PRMT1, ADNP, ZFYVE26, CRTAP, QARS1, DPYSL3, PDLIM4, SLC6A6, MYRF, PLAT, MED15, PRKCA, IGDCC4, TEX10, MAK16, PCNX2, SLC2A3, BCAM,
HAUS6, TFAP4, SLC44A1, NEK9, LRFN1, GEMIN2, FERMT1, ACSL5, BTN3A3, FNTA, TRAK1, MYPOP, KIF16B, VPS4A, GSTM1, WDR5, COL4A5, SMYD3, SURF6, MYC, EPB41, EXT1, RAD23B, ZC3H4, RABGGTA,
CSTF1, PDGFC, SIX3, CBX6, AGPAT5, SLC7A11, PTPN1, PELP1, PRKAB2, CISH, PPIF, AHR, MANEAL, KDM4C, GTF3C4, SFXN3, TIMP1, DHX40, WARS2, KDSR, NOVA1, KIAA1549, RFX2, CYB561, PPP6C,
TMX1, DHX30, FAR2, CA12, AK4, RAB14, PHF8, ADAMTSL4, PPARGC1B, NUP210, PTPRM, ETV4, NAE1, UNC13A, PRR12, NLRC5, GAR1, MRPS26, UBA7, RPL9, RIN3, CCDC86, CASK, WDR48, CNTN1,
RPIA, RASSF3, GNL3, GRB10, RPL3, TOP1, BEX3, TIMM44, TUSC3, GYS1, AXIN1, CCDC66, CPSF2, DPYD, GAREM1, ETF1, EFTUD2, ELP3, BRD7, CERS6, GPR15, PSMF1, DCP1A, RAB11FIP1, AARSD1,
RBM47, CAMTA2, EVC2, MNX1, UHRF1, ARF6, LCLAT1, CFAP91, GFM2, FGF14, STARD7, COL6A1, CREB3L1, CDC42EP3, LTBP1, FMNL2, FMN1, CUL4B, RAD54L2, AGPAT3, DFFB, PLA2G12A, RASGRF2, REPS2, EDEM1,
PTPRU, PDLIM5, NIPAL1, ANK3, NOX3, DAAM1, LARGE1, ANKRD13B, EXOSC3, RBL1, CLN8, TNN, OR2T8, SLC35C1, NOB1, RBM28, MAVS, CHAF1A, BACE2, RDH10, CTCF, GRPEL1, HADH, TNFRSF11B, ZNF503,
USP40, TIMP4, COPS3, FUT8, ZNF133, CD22, STK35, MECOM, NUBPL, PYGL, PLPP6, RUNX1, WASL, ANAPC1, PACRGL, TIMP2, NCBP1, CCT8, TXNL4B, PUS7, AMIGO2, HLA-DMA, CTNNB1, RRP9, PDP2,
TSPAN8, ZNF512B, AHCY, CDC37, TSHZ1, EGR1, SPOCD1, TRNT1, PMAIP1, RINL, SNX27, RDH11, UCHL5, SNAP25, EIF3L, PLEK2, BCL9L, FBLIM1, MGRN1, TYW2, NAMPT, CHRM3, RFLNA, WLS, BST2,
NOP53, SRSF1, DOCK11, FBXO46, LONRF1, POLA1, THBD, ZNF703, NUMBL, LRRC61, CC2D2A, FABP5, PCDH7, PALM2AKAP2, SPATC1L, MAGI1, ERCC2, C19orf44, DDIT4, VAPB, F3, FAM234B, TNFSF10, PODXL, LRIG1,
WRN, PSTPIP2, ZNF343, GNAS, PYDC1, KLHL18, ZNG1A, NAT10, SPANXA2, POLR3D, FRMD4B, ATG2B, PDE4D, LTBR, MTURN, TNNC1, ATF7IP, GPC1, CHAC2, HAS2, DUSP5, GFPT2, UXT, DENND11, EPS15L1,
PAQR5, LPAR3, RPL22L1, REXO2, CNOT12, CCND1, XRCC1, PHB2, ELOF1, CILK1, PTGIS, CLUH, KCNN4, NOTCH1, SLC18B1, PABPC1, SH2B3, COL3A1, RBMS3, AASS, TGIF2, FOCAD, MYCBP2, SMIM44, TERF2,
TIMM9, CIZ1, NUMB, PALS2, LGALS3BP, DHX9, SLC44A5, LRRC8E, TXLNG, CORIN, BBS5, APBB1, FGFBP3, MSI2, GMDS, ILF3, MPRIP, KIFC3, PTPN18, TOMM20, RFT1, TCERG1, SCO1, TERF2IP, UBE2O,
USP42, ZNF175, GYG2, B4GALNT3, GSK3A, EXOSC6, PSMG1, COA7, DARS2, GCH1, HNRNPUL1, BEND7, AKAP1, CRNKL1, TMEM268, CPA1, RPGR, COL14A1, TMEM98, IQSEC1, MAPT, MPLKIP, TARS2, ADCY1, MPZL1,
PTPRG, SRGN, WDR75, PWWP2A, BCAT1, MIPEP, ZFP41, EIF1AX, IDH3B, PHGDH, HCFC1, TMEM184B, SMARCC1, RGS1, PSIP1, MLC1, ADCY8, N4BP1, OAF, TMEM67, SRPX, LZTFL1, EYA3, HIRA, LIX1L,
HIPK2, GPHN, CTSL, GBP1, STK33, NR1D2, TUBGCP4, MEIS1, XPO7, RNF24, ACIN1, H1-0, TNIK, CTDSPL, SLC7A1, FAM78B, ZNF280B, PRSS58, TRMT5, SERPINF1, CYBRD1, GPATCH8, RORA, EAF1, LARP1,
SLMAP, CGREF1, NAGPA, PPP3CA, COL5A3, ACLY, RUNX2, SCG2, SIX2, TAF4, SCD5, CADM4, GALNT14, LRATD2, SORD, CSE1L, GUSB, FAM117B, INPP4B, BCKDHA, HNRNPA3, GFI1, TSLIG3A, IMPDH2, DNAJA3,
CEP41, KCNH2, EXOSC7, LRP8, CAMK1D, THBS1, ZBTB18, SPANXB1, CTNNBL1, RPL7A, MARCKS, IGFBP5, GFOD1, PDCD7, IL13RA2, ALDH6A1, LBR, YTHDF1, DHX38, DOK4, ATP9A, EGLN3, SUCLG2, NXPH4, ARHGAP6,
RMND5A, STAU1, CDCA7L, SUCNR1, SLC25A23, ZNF618, DR1, SERPINB9, SLC25A25, TRAP1, FXN, ZNF589, PRR5L, EIF2A, ZC3H3, NSMF, SPTBN2, DIS3L2, CALB2, LAMC1, SIAH1, DTD1, PTX3, NUP214, UGT1A6,
DBT, LRRC8D, ARIH2, RPRD1B, DROSHA, SLC2A10, SET, AP3M2, CRTC2, PCGF2, DHRS4L2, TWNK, USP36, ETV1, AQP3, LRCH1, CLDN2, SMG6, RPL13A, NUFIP1, CTSC, MCFD2, CLASP1, RGS4, ELP2,
ATP1A4, GBP2, SCAP, CIRBP, PJA1, TBC1D16, LAMB3, MRI1, GK, PODXL2, CNIH3, MGST1, RIMOC1, RUNX3, KCTD3, NR5A2, TCP11L2, SPATA2, ATXN1L, RBBP7, GRWD1, TMEM168, MAFF, MCL1, PTDSS1,
ARPIN-AP3S2, MAGEF1, PUM2, GLT8D1, GOT2, EPHB6, SSRP1, HOXA10, SLIT2, MTHFD1, EHD3, GLG1, FOSL2, VAC14, SHCBP1, STK24, SLC35E1, ZNF362, SEC24D, SETD1A, CASP2, IGFBP4, APCDD1L, RNF149, BTN3A2,
DUSP6, ALX4, LMAN1, DDX27, ASPH, FTSJ1, WDR12, FAM13A, ZHX3, RAB27A, BDH2, IGFBP3, BRSK2, IFT38, SRRD, HTRA2, PMPCA, NUDT16, SLC19A1, SHANK3, VCAM1, CDH15, PLTP, CTSZ, EFNB1,
PABPN1, GPAM, PLEKHA4, SPRY4, SIPA1L1, NRIP1, ZNF358, FKBP10

Down-regulated or lower (1391):
PHACTR2, CABYR, CCT2, SOAT2, PSTK, PDCD10, TCP11L1, CD68, CCNC, HOXD3, FEZ2, UCP2, TSPAN13, PSMC4, MEIOC, RHOF, SMPD2, FRS2, RNF34, LGALS8, HMX2, C10orf88, PROC, MT1M, GLYAT,
KLHL5, ILK, MYNN, ATG5, ICE2, PLA2R1, TTC12, FAM50A, ECHDC3, NLRP2B, CEP55, JAM3, STN1, ANLN, RAB5B, ZWILCH, CAPZB, VRK2, MRPS34, CENPO, ADORA2A, LAYN, CSRNP2, RHOU, PEX2,
RHOC, OSTM1, SLC29A1, CENPL, MYO6, ASAP1, TBC1D8, NT5C2, AFAP1L2, CADM1, PPP2R2B, ULK2, CENPI, COL5A1, XKR9, H2BC4, CPM, ZUP1, RAB32, SGCE, RIMKLA, MYO5A, NUDT1, PCLAF, RAB39A,
CDK1, PDCD6, FUNDC2, PSMD10, MRPL17, BMPR1A, CD70, ZNF331, SIRT2, CDH2, CDC50A, RASGEF1A, LPAR1, ZNF429, BLOC1S6, CD9, HOXD4, TIPRL, AKIP1, OARD1, ARHGAP31, KCNK3, OPTN, LMCD1, DNAJA1,
DEPP1, FYTTD1, CARHSP1, CPEB4, DYNLT2B, HBS1L, OPRD1, TSPAN15, TPRG1L, ABCA5, SLC2A12, DCAF8, KDM7A, TNNT1, DRC10, FMNL3, SHISA4, VPS29, FGFR1OP2, SNX10, CPPED1, ZNF418, PCBP4, MYL9, DTD1,
HOXC12, TM4SF18, KCMF1, ARL4C, ANXA2, SSPN, CYB5R2, NUAK1, SERF2, LIMA1, ID3, ZWINT, ADA, TMEM62, PEX10, ZNF184, PLEKHG2, SNX7, TYMS, ZFAND6, CLTA, SYCE3, EPS8L2, NELFE, PPP1R14A,
ARPC1A, AP1S3, UFC1, ITPRIPL1, TRPT1, ZNF582, RCBTB2, WDR45B, SEPTIN5, SERF1B, RARS2, SLC26A2, C1GALT1, GPSM2, ATP5MG, SDCBP, TUBA1A, POPDC3, PPIC, PCTP, FNIP2, ZNF217, UBE2Q2, NGEF, LLGL2,
SH3RF2, H2AZ2, RPS26, CDV3, TRAK2, CITED2, MAPK8, HINFP, TBCE, ZNF32, ARL6IP4, FMN2, S100A3, TSG101, ZNF185, MTHFR, RASSF4, SLC25A40, ALS2, PGM2L1, DUSP22, ONECUT3, FGD4, ABLIM1, TSPYL5,
TWIST2, TIMMDC1, TUBE1, RAB26, HAPLN3, PPM1E, TMEM18, RIPK4, H3-3B, ZNF546, HOXC11, TBK1, TMPRSS4, RWDD2A, TMPRSS2, BCL2L1, RAB6B, IFIT2, NUCB2, BUB1, MYBL1, GBP4, AUNIP, SLC26A11, YIPF5,
FBL, AKIRIN1, HDAC2, GDNF, COQ5, CXCL1, SULT4A1, PECR, TMEM135, TWSG1, ARL6IP1, PNMA2, RAMAC, NAP1L3, EID2B, ANTXR2, HOXB6, ARHGEF35, SEMA3D, ITGB1, SH3BGRL, MTM1, PHTF2, NAP1L4, SOD2,
TIMM50, ANKRD13A, RPS6KB2, ZNF10, KRT18, RIPK2, SIRAL2, PRDX5, CTSH, PBLD, QTGAL, GRK5, BTBD1, TNFRSF11A, ZNF665, HOXB8, SNX9, RPS6KA2, PIGX, NDUFB4, HOXB7, KIFC1, CACNA1H, PARM1, DSC3,
PRSS23, PTPN3, SYCP2, ELOC, STK17B, ZBTB10, RNF6, ZNF569, KIT, NEGR1, MICAL2, DDX43, LRIG3, CPNE8, ETS2, TSLIG1, TRNP1, CAV2, DNAJC8, FAM111B, CAV1, STX2, STOX1, PCDHA11, RHPN2,
LIPH, MED18, CSGALNACT2, CHMP4C, CEP57L1, FGD6, BAIAP2L1, STX7, SDHAF4, MORF4L2, UACA, KCNG3, SLC35B1, FAM135A, CEP15, SNX24, DTNBP1, CD63, METTL9, LARP6, UGP2, NINJ2, ADIRF, EML1, EEPD1,
ZNF253, F11R, PAPSS1, TIMM10B, EXOC2, SKIDA1, RAB1A, EZR, TRPC1, UBQLNL, NXPH2, NFKBIE, CD164, ENDOD1, NDC80, WDR76, NDUFB2, PTPN6, KCNK15, NALCN, OCLN, TTLL7, KLHL14, LRIF1, CAPN11,
BPGM, RMDN1, MFAP2, NT5DC1, PDRG1, COX17, CCDC107, INTS7, DGAT2, H3-7, ATP6V1E1, KIF23, DBNDD2, TRIM21, SEPTIN7, FBXO6, EEF1AKMT2, ABCG2, PRKAG1, LRRC20, MDH1, ACOT13, PATJ, WT1, SLC66A3,
RABGAP1L, HOXC10, S100A10, TMEM41B, NUPR1, ETS1, C4orf33, DRAP1, SPDL1, PXDC1, POLD4, ATP6V0E1, RPL39L, GCA, MYMX, ZCWPW1, EPB41L4B, SFT2D1, SCYL2, CEBPG, ISL2, PIK3CB, IL17RB, TSEN34, ARF5,
CA8, SUDS3, FIGNL1, C7orf57, DNASE1L1, NCAPG2, GPR137B, ZNF254, SAMD14, MARVELD2, PGM3, CSRP2, ASAH1, POLH, LHFPL6, WSB2, XKR7, ENSA, CHMP2A, PEX13, IFT27, TRIM6-TRIM34, PKIA, SLC16A2, CCDC90B,
ELAC1, CTSO, STX3, GAS6, FBLN1, GSN, RIPK1, LIMS2, SPATS2, COMMD4, TLX1, MPPE1, CENPW, UEVLD, CYP26C1, CDC42SE2, KCNK6, MIF4GD, CYTH1, CDK19, ZNF780B, ZNF879, NFYA, RDX, LAMTOR4,
HLA-E, LYST, SLC2A8, CRABP2, LAGE3, SLFN11, FOXI1, ASCC1, BPHL, DYNC1I2, MAPK6, AGTPBP1, PLAGL1, PTTG1, HYLS1, TMEM219, CKB, PLS3, ZNF605, SYT9, FKBP1B, BLOC1S2, ELOVL2, TFPI2, PIK3R3,
ARMC8, CPEB1, NTAN1, STAM2, NT5E, WDR11, ADGRG6, PRPS1L1, CUL7, GPR37, YWHAQ, SPSB1, ASAP2, TRIM69, KAT2B, LXN, TP53I11, HMGB2, H2BC5, NEMP1, HFE, MRPL41, HTR1B, FSTL1, MORF4L1,
RECQL, SRP9, NOL4, TESMIN, LCA5, USP12, STK38, SECISBP2L, SPAG1, TPM3, ZNF117, UFD1, ZNF793, CGAS, ZFP30, KCNJ2, LTAP1, HECW2, CCL2, ZNF281, ALG6, CYB5R4, NRBF2, FAM111A, RHOD,
HLTF, SPRING1, STBD1, ZFAND2B, EIF4E2, SERPINB6, NIPA1, IFT22, MRPL20, TFAP2A, TMEM270, PDE10A, KRT19, SCRN1, STAC, NUP37, DPH3, DBI, SCAND3, PLEKHF1, ROBO1, C1orf226, TBC1D15, PLEKHA1, IL32,
IFI6, TBC1D30, IQCJ-SCHIP1, MPHOSPH9, ZNF761, EEF1E1, MAPK11, C12orf75, RNF128, ANKRD44, PPP2R2C, OGFRL1, HTATSF1, RNF150, GPX4, ZNF525, ARPC5, STAT5A, PPCS, ANKRD33B, DCBLD1, TAX1BP1, CLSTN1, ERMARD, PKIG,
ANKRD49, TMEM9B, FHL2, DHX32, KRABD4, SDC2, CTBS, MRPL18, SPATS2L, NIPSNAP3A, SNX14, CYSTM1, FAM149B1, IFIT1, TMEM14B, RALB, CCDC88B, SAA2, IRAK4, H2AZ1, CHFR, COX7A2L, TMEM26, SARNP, MYL12B,
KLF6, ALOX15, TMEM126B, EGFLAM, ATG4A, B3GNT5, COMMD2, SAMD4B, RASL11A, ZNF239, TCF19, DENND5B, SH3D19, SAMD11, ACAD9, ARMC1, POMGNT1, CLIC1, BEGAIN, SCOC, CCDC92, ANO1, CUX2, WNT9A, PSMD8,
NANOS1, KCNMA1, MX2, SRSF10, BFAR, ZNF69, SLFN13, IL13RA1, BIRC2, MAP3K8, FAM171B, AGR2, NAV2, KLHL27, DNAJC4, FBXO2, FRMD6, HMX3, TMEM14A, VPS8, TCEA1, TM4SF1, OSBPL10, LMO7, SWAP70,
TAF9, SLFN12, VEGFC, MED19, ARL3, WASHC3, GAB2, DKK1, TDRP, ANXA7, C8orf88, NEBL, COQ10B, ZBTB5, GTF3A, TBCB, CACNA1B, SLC9A2, GNB1, PHF6, RPL17-C18orf32, ARHGEF39, MMP2, ZNF486, BICDL1,
DENND3, HOXC6, SPCS2, LAPTM4A, BBIP1, SAMD4A, EDARADD, TAF12, RAP1B, SS18, RTKN2, MAP4K2, DYRK1B, SNAP29, HTATIP2, PRR13, CA4, ADM, RNF182, ZNF90, LACTB2, ZBED5, PRAME, ASF1A, YKT6,
MYEF2, FAABTP, PPFIA1, DCTN3, CTNNBIP1, ZNF75D, MSRB1, CLIP3, ZNF347, IKBIP, MMAB, PHYH, DSN1, SNUPN, NSDHL, SPECC1, MYOF, FLOT1, ZFP2, PDE5A, MTRFR, PARK7, SPATA46, AFDN, H4C15,
CCSER2, ARGLU1, C6orf62, EPHA7, RWDD1, CDC40, AP3S1, PPL, VAMP8, PPCDC, CD59, STARD3NL, CTSV, CCDC126, FAM120B, MAP3K7, ZNF43, HJURP, FBXO27, ACOT12, UTP6, PFDN5, PCDHB6, SETD9, FBXO22,
PERP, SERPINE1, SOX4, SRGAP1, GRK3, CYP4X1, EDN1, PTP4A2, CSRP1, CLVS2, RNF19A, CEP70, TTK, MCUR1, SUSD5, NMNAT1, CHDH, ALPG, HOMER3, ZNF354C, CCZ1B, ARL6IP5, SEMA3C, MICAL1, PIN4,
BIRC3, ZNF677, WTIP, B4GALT4, VCF1, TMEM14C, UBTD2, UBE2A, WDR41, COMMD3, RACGAP1, ZNF76, MLNR, AKT2, LEPROT, MICOS10-NBL1, RNF180, TXNL4A, ADI1, FAM241B, SIRAL1, PSMA4, GDE1, MAP3K14, C2orf76,
PRADC1, SLC37A3, TSPAN5, MFGE8, CEP20, WSB1, EFEMP1, TES, PPP1R1B, DYNLT1, SSC5D, CBLN2, SLC30A4, NAGK, ZNF627, BAZ2B, CIB1, CASP3, CDKL2, ATG10, CNPY3, METAP2, CLDN7, TSPAN18, SNRNP25,
TPM1, ZNF181, PSMD13, TNFAIP1, PXDN, COX7A2, TRIM26, CCM2, EPB41L2, SLC35A5, HOXB5, HSBP1, RBM24, PON2, ZNF302, S100A6, CECR2, BTBD10, ACTR3, PRC1, GALNT1, IAH1, TDRD5, ERRFI1, YAP1,
RPS20, BCL10, YPEL5, C6orf89, H2BC12, CYP1B1, KNSTRN, KIF20B, DDAH1, AAGAB, KRT17, TP53I13, FAM43A, TMEM50B, HOXB13, CTAGE8, STMN1, BAD, NGRN, PIP4P2, WBP1, ZNF75A, H1-2, NPLOC4, TIAM2,
IDI1, PHF14, PTCHD3, NECAP2, HEBP2, TMEM47, ZNF880, SNAPC5, ZFP36, PCDH18, NDUFA1, EXOSC1, FUNDC1, DUSP18, ADPRH, DCK, PLAC8, VEZT, SOX21, RNF103-CHMP3, KRT32, ASRGL1, EPB41L5, CYB5D2, ZNF695,
NEK10, POGLUT1, HOXC9, MEA1, SLC25A18, SCO2, GGH, RAB31, RABIF, AAMDC, ARSI, MRPS10, GADD45A, RHOBTB3, ARID5B, CUEDC1, PF4V1, GCNT2, EFHC1, CRK, ATP8B3, OSBPL11, CNKSR3, USP51, SDHB,
SNX11, TEN1, VPS72, SANBR, HMGCR, CDKN2C, DCLK2, TRNAU1AP, H2AC6, ATP5PD, PLEKHH2, TMLHE, UBTD1, MYO5C, BLTP3B, TBCC, TRIM47, TCEAL1, CCDC167, SLC38A1, RPLP0, CEP43, CEP57, F8, SPA17,
CADPS2, HOXC13, COX6B1, CYS1, LYRM2, PYCARD, TBC1D8B, WTAP, DTNB, DLL3, IL31RA, SNRPC, HHIPL2, NEU3, HDAC9, ZMYM5, NAGS, AADAT, TTLL9, SH3GLB1, MCTS1, GREB1L, KCNA2, SESTD1, VTA1,
ECEL1, PLCE1, TRIP4, RBFA, RGS20, RET, SCML2, STX11, ZNRF2, USP48, SMAD4, VSIG10, STARD6, PDE6D, SNF8, SEC22A, REEP3, CASD1, FBXW11, CCN2, WBP1L, AK6, KIF13A, ACTR2, LHPP,
ZNF268, MTFR1L, NEURL3, SELENOT, LZIC, DNAH5, UBE2B, DIO3, UPP1, CDPF1, KRABD2, THNSL2, EIF3K, SC5D, ZNF527, ECH1, LNX1, ZNF140, CLTB, SSH1, BTNL9, TARBP2, KRABD5, SAP30, GNG5,
VNN2, KIF18A, GNB4, UBE2Z, SOCS6, PAF1, MYPN, GDI1, MANEA, LRRC8C, IRF7, FAM174B, PARD6B, NRIP3, REEP5, RASSF7, LAMC3, NUSAP1, ZNF518B, BCAP29, INHBB, EGFL7, TMEM167A, SEPTIN10, GARIN2,
COPB1, RRAGB, TIMM8B, RNF141, EIF4G2, ARID3B, EML6, RAB11A, KATNAL1, ID1, B2M, NEDD4, SLC25A43, ADRA1B, CEP85, MAD2L1BP, BCL11B, VAMP3, UGDH, OSGIN2, B3GLCT, SWI5, TTC14, ANAPC16, GALNT15,
GSTM3, ARHGAP27, LGALS1, CRLF3, PCMT1, MYL12A, CCM2L, CFAP300, BEND6, B3GNT7, NDUFA12, ZNF322, DDAH2, MALL, PDZD11, IGSF3, SSX2IP, ATPSCKMT, RIGI, ZNF365, RBX1, SQOR, VMP1, CCDC50, EID2,
PCYT1A, KRR1, COX6C, POLR2L, FBXO5, MEDAG, FARP1, PSMB1, ZNF829, ARSJ, GATA5, CHMP5, ARNT2, CNRIP1, STIL, SMIM14, KIF3C, REXO2, AGTR1, PPP2R5A, RRM2B, TWF1, DYNLL1, RGL2, VMA12,
COQ7, KAT5, TP53I3, MED29, EFR3B, TGIF1, MAPDA, VIT, ZP3, ANXA4, SYNM, ZNF555, SOCS2, PLAU, CENPVL3, BLOC1S1, CBX1, SLC17A5, SNAP23, DZIP3, ITM2B, EVA1B, GTF2IRD2B, NCOA4, SMUG1,
BMP6, CFH, CIP2A, CCNL1, NKAIN2, CASP7, SLC9D1, CPQ, RBP7, RNF181, MTFR1, PCSK1N, NTN4, FLVCR2, LAMP2, ASB9, UBE2T, DNAJB9, ARHGAP24, SAP30BP, KRT15, TRIM5, LYNX1, SAXO6, GALNT11,
MTCH2, CYP27C1, ATP23, ID4, CNOT2, ORMDL2, FRMD5, ARHGEF6, S100A4, RYR1, SSR4, DNAJC9, MYL6, OPN3, CCDC186, PMM1, PCDHA12, PRKACB, CDX2, MAGEH1, UPK1B, TXNRD1, CRIP2, ZNF570, CD47,
EIF5A2, C12orf57, MBD4, AKR1B10, ARPC3, ARHGAP4, ESRP2, OAZ2, MELK, CPNE2, EOMES, TAF7, ETFDH, SPPL2A, FAM219B, RADX, RHOT1, DDIT3, MTNAP1, DERL2, LRRC28, PON3, PIMREG, RNF5, NXPE3,
HABP4, NDUFB5, SGO2, GNE, SNX3, ODF2L, LTB, HCFC1R1, ERV3-1, JAK1, LDHB, PRKAG2, NMRK1, ZNF780A, STYXL1, SMARCA1, GTF2H5, PTPN20, COPS5, QPRT, PNPLA8, PANX1, TRAPPC3, TMEM106C, CCNDBP1,
CEP19, TMEM141, MPC2, FRMD3, ZBTB22, TMEM64, RPS16, NUDT19, MATCAP2, ARHGAP29, RIPPLY2, IMPA1, SH3BGRL2, C19orf33, BICRAL, PTTG1IP, EPHA5, CTR9, ELOVL5, RRAS, LRFN5, C1QTNF12, SNX13, CALM2, TMEM50A,
OIP5, MID2, CREB3L4, FZR1, MBOAT1, ACTL6A, LACTB, CYRIB, SMAD3, ERAP2, PSENEN, CDK2AP1, MOSPD1, DPY19L1, HMGA2, CLIP1, SDC1, TBC1D2B, RAP2A, ARPC2, PLK2, RNF146, DKK3, TBC1D3G, VBP1,
INTS6L, USP43, CAND1, ZBTB42, PPP1R8, PRIM2, RNF14, CHUK, CHRNA10, ZNF449, ARHGEF28, TMBIM4, TUFT1, FANK1, TRO, TXNDC12, SIGIRR, UGCG, CYP26B1, DECR1, KCTD7, NFKBIB, ZDHHC23, CAPZA2, ATP1B1,
KLHL2, SERINC1, BASP1, CDKN2AIP, TBX1, NABP2, ZNF568, MFAP3L, MYEOV, TDG, CIB2, NR2C1, MCTP1, RBM3, HACD3, SLC16A5, SERAC1, MAGED4, PBX3, KBTBD2, ZNF260, MDK, SELENOM, MARCHF8, CEP83,
DRC8, GGPS1, SMAP1, ATG101, SYTL2, CALCOCO2, CHEK2, CKAP2L, ARFGAP3, MLF1, ZNF354A, PDE7A, SPINT2, PCDH20, LPGAT1, MSRB3, TAF10, TRAM1L1, SERF1A, TLCD2, ZNF329, CD24, HMGB3, DISP3, ITGAV,
APLP2, HERC4, FBXO17, PTPRH, VAMP7, FIGN, SMAD2, NAT8, MINDY4, PDGFB, ATG12, TM2D3, ASIC2, KIFBP, SF3B6, CHRNA4

Study: GSE202434, GSE202438
